Organism: Homo sapiens
Source: Enrichr library LINCS L1000 CRISPR KO Consensus Sigs
Set type: genes differentially expressed after knockdown, knockout, mutation or overexpression of the named gene
Resource: https://maayanlab.cloud/sigcom-lincs/#/Download

Up-regulated or higher (246):
A2M, ABHD6, ACADM, ACAT2, ACSS3, ACTA1, ACTR3, ADAM28, ADAMDEC1, AIF1, AIMP1, AMD1, APOBEC3B, APOBEC3G, APOC2, AR, BCL2, BEX3, BIRC5, BMP4, C1QA, C1QB, CA2, CA4, CADM1,
CALML3, CAMP, CAPZA2, CASP1, CAVIN2, CBX3, CD2, CD302, CD36, CD40, CD48, CD59, CDCA4, CDK1, CHI3L1, CHIT1, CLC, CLCA1, CLCA4, CLEC2B, CNN3, COL1A2, COL4A5, COMMD8, COPS4,
COX7B, CPA3, CPVL, CRIP2, CRLF1, CTNNBIP1, CXCL14, CXCL9, CYFIP1, CYP27A1, DCK, DCUN1D4, DEFA4, DHCR7, DLK1, DNAJA3, DNAJC15, DNASE1L3, DNMT3B, DUT, EFHC2, EGLN3, EHD2, EIF4E, ENO1,
ENPP4, FABP7, FAM162A, FAM234B, FBXO3, FCMR, FGFR3, FOXM1, FRZB, FST, FSTL1, GATM, GBP1, GGH, GIMAP4, GIMAP5, GIMAP6, GNG10, GNG12, GPC3, GPR37, GSTM3, GTPBP8, GUCY1B1, HADH,
HAT1, HBD, HDAC6, HHEX, HINT1, HMGN2, HNMT, HPGD, HS2ST1, ID1, IDO1, IFITM1, IGFBP4, INSM1, IRX5, ITGAE, ITGB3BP, KAZN, KRT1, LAPTM4B, LAPTM5, LEPR, LGALS1, LIPA, LITAF,
LOX, LPAR6, LRP2, LRRC40, LSM5, LST1, LTBP1, LYZ, MAD2L1, MAGT1, MAN2A1, MANSC1, MAP2K6, MAPK6, MB, MCTP1, MDFIC, MFAP2, MMP12, MMP9, MS4A12, NAV2, NDUFA6, NDUFB6, NES,
NNMT, NRP1, NTS, NUDT21, NUSAP1, OLFM1, P3H2, PADI2, PARP16, PCLAF, PCSK1, PDIA3, PDLIM1, PDLIM3, PER3, PGAM1, PHACTR2, PKIA, PKM, PLAC8, PLAT, PLEK, PLOD2, PLS3, PMP22,
POLE3, PRDX2, PRG2, PRIM1, PRKACB, PSIP1, PVALB, RBP1, RCN2, RGS1, RMI1, RNASE1, RPA3, RPN2, RPS4Y1, RTN2, SAMSN1, SCD, SDC2, SEC23A, SELENOP, SELL, SERPING1, SIRT3, SLC25A24,
SLC2A4RG, SLC47A1, SLC5A6, SNX10, SNX7, SOSTDC1, SPINK2, SPTSSA, SRC, SRGN, SRP9, SSBP2, SST, STMN2, STOM, SUB1, SUMO3, SV2A, SZRD1, TACC1, TCEAL1, TCEAL9, TF, TFPI, THBD,
TIMM22, TMED7, TMEM123, TMEM14A, TMEM158, TMEM165, TMX1, TNC, TNFSF10, TOR1A, TPM4, TRMT5, TSPAN5, TSPAN7, TXNDC9, TYROBP, UBE2N, VBP1, VCAM1, ZBTB18, ZEB1

Down-regulated or lower (243):
ABHD4, ADAMTS1, ADAMTS5, ADD3, ADO, AHSA1, AKIRIN1, ALDH3B1, ALDH5A1, ANO1, ANXA1, APOD, APOLD1, AREG, ASS1, BHLHE41, BID, BIK, BTG2, CALB1, CARD10, CCL20, CD55, CDKN1A, CFB,
CHIC2, CHMP2A, CLEC11A, COL14A1, COL16A1, CPT1A, CRIP1, CRYAB, CST1, CX3CR1, CXCL1, CXCL2, CXCL3, CXCL5, CXCL8, CYBA, CYP1B1, DCN, DDB2, DEFB1, DHRS2, DIPK1A, DNAJB1, DNAJC2, DOHH,
DSP, DUSP10, EFNA1, EGR1, EHD3, EIF3A, EIF5, ELF3, EPCAM, FAP, FEZ1, FHL2, FILIP1L, FIS1, FKBP11, FOXD1, FXR1, GAB2, GADD45A, GAS6, GATA6, GNL2, GPRC5A, GPRC5B, GPX4,
GPX7, GSTP1, HERC6, HMGCS1, HMOX1, HSP90AA1, HSPA1A, HSPA4L, HSPA6, HSPH1, IER5, IFI27, IGF1, IGF1R, IL1B, INHBA, INPP4B, IPO13, IRS1, IRS2, ISLR, ITM2C, ITSN2, JAK1, JMJD6,
KIAA0040, KLF2, KLF6, KLHL24, KLK10, KLK11, KLK5, KLK6, KMT5B, KRT14, KRT18, KRT7, LAMA2, LAMB3, LAMC2, LCN2, LGALS4, LIMK2, LIPG, LMCD1, LRP10, LTBP2, MAGEA1, MAGEA12, MAGEA3,
MAGEA6, MBD2, MBNL2, METRN, MFAP5, MMP1, MSLN, MSMB, MUC5B, MVP, MX1, MYB, MYOF, MYRF, MZB1, NDUFV1, NEK9, NID2, NME3, NT5E, NUDT9, OAS3, ODC1, OGA, OSBPL1A,
OSR2, PALLD, PARP12, PBK, PCSK5, PDGFRL, PENK, PHLDA2, PICALM, PIP, PLAAT3, PLCB4, PMAIP1, PNMA8A, POLD4, POLR2J, POU2AF1, PPFIA1, PPIE, PRSS23, PSMB8, PTHLH, RAMP1, RAPGEF5, RBM47,
RFTN1, RFX5, RRAD, RRS1, S100A11, S100A14, S100A8, SART1, SAV1, SCG5, SCUBE2, SELE, SEM1, SEMA3C, SERINC5, SERPINB2, SERPINB5, SF3B2, SFRP4, SLC12A2, SLC1A1, SLC2A6, SLC31A2, SLPI, SMAD7,
SNF8, SOBP, SORL1, SOX4, SPINK1, SPR, SPRED2, SQSTM1, SS18, SUGCT, SYT1, TAP1, TFF1, TGFA, THBS2, TIPARP, TM4SF4, TM9SF3, TMPRSS3, TNFAIP3, TNFRSF10B, TP53I3, TPP2, TRIM22, TRIM29,
TSPAN8, UBE2H, UBE2L6, UBE2Q1, UPP1, VCAN, VPREB1, VPS4B, WDR45, WDR7, WT1, ZBED2, ZC3H12A, ZDHHC11, ZFP36, ZMAT3, ZNF165, ZNF318

Set: ATP1B3
